Gene list: GPR133 knockdown 96h A549
Species: Homo sapiens
Database: Enrichr library L1000 Kinase and GPCR Perturbations
Set type: genes differentially expressed after knockdown, knockout, mutation or overexpression of the named gene
Resource: https://clue.io/

Up-regulated or higher (300):
KPNA3, CLUH, ZNF16, HHIPL2, NCOA2, TXN2, VCPIP1, QTRT1, PPARGC1A, COPS5, GABPA, ZNF391, EEF1A1, STX2, SUMO4, PNLIPRP1, TAP2, EPB42, CWF19L1, TAF11, ERC1, ERH, CNNM1, RPL22, KLF12,
AKAP11, SUCLG1, IFNA16, PAX1, CYP2J2, ID1, TMEM183A, NVL, CEP162, CDCA8, MTMR8, YIPF6, PSMA5, MAP6D1, MAGEB4, GREB1L, PDHA1, VHL, ZFYVE16, RPL13, RSL24D1, ISG20, STXBP3, PDE4D, MEP1B,
CDK17, RRN3P1, CNOT8, RPS29, INVS, SLC25A17, DELE1, RIOK2, NPHP1, PTPRJ, TMA7, RPS3A, RPL9, NPAP1, EID1, HEATR6, CLCN4, COX7C, UBE2N, FXR1, NOS1, MCF2, FAM13C, TEX15, LPCAT4,
RPS24, UBE2B, NUFIP1, HES2, CRYBB2P1, MRPS18C, ZNF343, PPP4R2, H2BC12, MAGEH1, PRKCA, OR12D3, UBFD1, PHLPP2, KLRC3, PEX5, KLRF1, RPL5, RPS14P3, KAT8, CGA, CCDC87, GTF2A2, MC1R, DIS3,
RXYLT1, NPR3, SNAP23, NANS, PVALB, ERCC5, OR5I1, ZFAND1, ZSCAN26, CDC40, RBFA, DNM3, RPL3, TAF1, ZC3H11A, RFX7, FAM76A, TBC1D30, BTN2A3P, RPL6, THUMPD1, PCYT1A, OBI1, ACSL6, KRT38,
RFXAP, HERC2P3, SCYL3, TEX13B, HPS4, PTGDR, TBC1D29P, ARHGAP6, RPL21, GNAI1, UBXN7, KIF3A, NFATC1, PUF60, MOGAT2, IKZF5, NKRF, CDR2L, ZNF536, ANP32A, SNX16, YBX2, NKIRAS2, B3GNT4, TFPI,
QTMAN, COPS8, CHCHD2, ZNF770, EIF3M, LOC100131510, MEPCE, KDM4A, RPS17, ANKRD34C, ATP8A1, VPS8, BPNT2, NUP50, ACP1, CCNC, LEMD3, DESI1, RPS8, RPL30, PRP4K, ZFYVE9, TRIP13, TMEM254, UTP25,
ZBED4, SSX3, UQCRB, FRYL, CCT2, MYO7A, HOXA5, HOXD9, SRBD1, MEST, NACA, HABP4, ZNF207, MTFR1, PPP3CA, ZNF205-AS1, RPL24, UTRN, RARS1, UTS2, TAL1, ASMT, CCDC121, ZKSCAN7, RPL39,
SMARCC2, LDHAL6B, CCK, ARSF, RPL7, RAVER2, LAMA2, SPG7, ZNF783, ZC3H3, SENP7, ATP6V1G2, MAP1LC3B, SDAD1, ESM1, TIMM17A, DHX32, TRADD, CYLC1, ELK4, MAP1LC3C, GPR135, PDCL, CHRNB3, GTF3C5,
PDCD4, ISG20L2, NECAP1, MFN1, AGPS, GLRX, ZNF614, GGCX, ATP8B4, GPALPP1, MC5R, MLLT10, IL21, FERRY3, CCT8L2, VWA7, SENP5, RPS14, ME2, RPS15A, PAWR, RBM12B, TRIM10, NIT1, CIRSR,
RPS10, LOC100507284, CARF, LSM1, SNX7, SKI, ZWILCH, POLR2K, ACTG1, THAP9, CASP6, TPT1, TJP3, MTRF1, SCN7A, RPS4X, PRPH2, TRIM27, PPP1R2, IFNA10, ENOSF1, FNDC8, PCNA, SELENOP, RPS6,
TSPAN32, TTK, DDO, UBE2I, RAPGEF3, PIK3IP1, ACSS3, SERPINB7, N4BP2L2-IT2, RPS7, DCAF13, OR2S2, PSMA2, ARNT, ZNF394, PANK3, TBL1XR1, TRIO, H2BC12L, PCNX2, ARK2N, SCAI, SESN1, VPS26A, MCTS1

Down-regulated or lower (300):
ABCA7, ABCG4, ABI2, ACBD4, ACOX3, ADAM20, ADCY1, ADCY8, ADCY9, AFAP1, AFF2, AFF3, AGRN, ALOXE3, AMBN, ANKRD36BP2, ANXA2P3, ARHGAP33, ARRB1, ASAP3, ATAD3A, ATG4B, ATP10D, ATP1B1, ATP2C2,
AZI2, BARX2, BEAN1, BLVRA, BORCS8, BPGM, C2orf72, C3orf52, C8orf44, C9, CA9, CAB39, CABP5, CACFD1, CACNA1G, CACNG1, CADM4, CAND2, CARD10, CARHSP1, CAVIN1, CAVIN3, CD44, CDK2AP1, CDK5R2,
CDK7, CFAP74, CHST3, CLIP1, CLN8, CLTB, CNGB3, CNR2, COL18A1, COX6A1, CRX, CRYGC, CSRP1, CSTPP1, CYP20A1, CYP2B6, CYTH4, DCT, DNAH2, DNAJC13, DOCK1, DOP1B, DUOX1, ECT2, EIF3K,
ELAPOR1, EPCIP, EPHA1, ERBB3, ESPL1, F2RL2, FAABTP, FAM149B1, FAM168A, FAM186A, FAM193B, FAM20B, FGF18, FKBPL, FOXD3, FOXJ1, FOXM1, FPR3, FUT5, FZD9, GDF15, GFOD3P, GFRA3, GJB3, GLB1L,
GLP1R, GLRA1, GOLGA2P5, GOT2, GPAA1, GPN2, GPR45, GPR52, GPR65, GPT, GPX1, GRK2, GSC2, GTF3C3, H4C6, HAND2, HFE, HMCES, HMOX2, HNRNPA3P1, HOXA2, HPGD, HRH3, HS3ST1, HS6ST1,
HTR7P1, IGFALS, IGLV6-57, IL11RA, IL2RA, IL36A, IL5RA, INPP5E, INSL6, IQCH, IRGC, KCNC3, KCNQ1, KCNS1, KHDC4, KIAA0040, KIR3DX1, KLHDC10, KLHL7, KLK13, KRT32, KRT35, KRT9, LBX1, LGALS4,
LILRA2, LILRP2, LINC01565, LMO1, LOC399904, LOC51145, LOC81691, LRP1, LTK, LY6G6C, LZTS1, MAF, MAFB, MAMLD1, MAP3K1, MAP4K2, MAPK11, MARCO, MARK3, MGAT1, MLL4, MRC2, MRM2, MTMR1, MTRF1L,
MTRR, MUC3A, MUC3B, MUC8, MYT1, NECTIN2, NEIL1, NHEJ1, NIN, NPR2, NPY2R, NR2E1, OR10C1, OR7A17, ORMDL2, OTUD7B, P2RX4, P2RY2, PARPBP, PCBD1, PCDHGA11, PDE4C, PHF7, PHKA1, PHOX2A,
PIGV, PKD2, PKDREJ, PKLR, PLK3, PLK4, PLXNA3, PNMA2, POLR2E, POU2F3, POU6F1, PPP1R17, PPP2R5A, PRKAG2, PRO2012, PROC, PRSS22, PSG11, PSMC3, PSRC1, PTGIR, PTH, PTH1R, PXDN, RAC1,
RAPSN, RCE1, RGS6, RNPEPL1, RPS28, RRH, RTN4, RUNX1, RUNX2, SALL1, SCN1B, SEC14L4, SEC24D, SERPINB3, SLC11A1, SLC12A4, SLC12A9, SLC16A10, SLC22A2, SLC25A12, SLC25A40, SLC35C1, SLC66A1, SLC6A7, SMAGP,
SNRNP35, SOCS3, SP140L, SPEN, SPINK1, SPSB3, SPTBN2, SPTLC3, SRC, SSTR1, STAMBPL1, STIM1, STK11, SYNJ2, TAFAZZIN, TAGLN2, TBC1D13, TBX1, TENT4A, TMCO1, TMEM131L, TNFAIP1, TNFRSF11A, TNK2, TOP3A,
TP53AIP1, TP53I3, TPI1, TPRA1, TRAF3IP2, TRAM2, TRBV10-2, TRIB3, TRIM36, TTC23, TTLL4, TUBA3D, TUBA8, TXNRD1, TYMS, UCP2, VPREB1, VPS28, VRTN, WNT1, WNT2B, XYLB, ZBED5, ZBTB7C, ZMAT4
